# ABRACL

Organism: Homo sapiens
Source: Harmonizome dataset CM4AI KOLF21J CRISPRi Gene Perturbation Atlas
Set type: gene perturbation
Association: gene-gene perturbation associations by differential expression of gene A following perturbation of gene B
Measurement: gene expression by RNA-seq

ABRA C-terminal like.  (NCBI Entrez Gene Database, 58527)

Increased expression (258):
TMIE, HRH1, CD274, INHBB, SELPLG, SLC6A3, SLC26A1, ENTHD1, PTX3, NANOS3, UGT1A8, PON1, HLF, TMPRSS11F, SIX3, MAP1LC3C, SLFN14, CD300LG, OR2A5, P2RY6, P2RY2, NTRK2, PLVAP, TSSK4, GJA5,
GJA3, HGD, HGF, HYAL3, FBLN7, TRPV5, ARSI, ZNF556, GNAT2, FSCN3, GMFG, SHISA7, PARP10, KYNU, COL15A1, VAMP5, GPR26, MFAP4, PKD1L1, TBX15, RASSF10, OR10A3, OR2AG2, HBA1, PDE7B,
XCL1, FNDC7, SSTR5, CIITA, B3GNT3, ZBTB16, PNMA6E, VSIR, H1-6, PHF24, CES4A, GBP6, SAPCD1, CLDN14, CCER2, PNLIPRP1, DNAAF1, POM121L2, CPHXL2, SPACA9, CBLIF, WASH8P, LIPT2-AS1, CIMIP3, H2BC12L,
RHEX, CFAP107, H2AC1, H2BW1, DUSP29, CFAP141, CFAP157, KRT80, LMNTD2, ABCC12, ZAN, ZNF24, MIP, TLR2, ZNF575, SPMIP9, NPNT, CYP3A4, CATSPER3, C3orf80, CLIP4, BARHL1, RASAL3, SLC12A3, NDP,
MS4A5, CNTN6, LTF, GDF9, IL1R2, MPPED1, C3, MTMR11, EXOC3L1, PIWIL1, ERVFRD-1, CSPG4, GLOD5, GOLGA6A, GOLGA6B, CD53, NPHS2, CPA4, MAB21L1, DRD3, PCDHGA3, APBB1IP, CDK20, ANKS4B, PATE4,
QNG1, ARR3, OR3A1, ESAM, SMIM22, CTF1, SOWAHA, TTLL10, OR56A3, OR56A4, OPRK1, HCRT, TNN, RESP18, CYP2C18, HLA-DOB, SLCO2B1, KLHL10, CLUL1, ABLIM3, C11orf42, SERPINB4, ARHGAP40, CCNA1, CNR2,
C22orf31, FOXS1, RAD9B, ZNF112, NLRP14, KCTD19, RIBC2, ITGB7, RIPPLY2, ARL13A, SMIM17, GSTA1, B4GALNT2, CRHBP, PRSS33, ADGRD2, DAW1, CD27, CD28, CCNI2, SLC36A3, TRIM29, GPD1, GALNT15, C17orf100,
LRRC38, ATP6V0D2, BPIFC, OR10G3, ZC3H11B, RNASE6, TMEM184A, PADI4, MAGEC3, ADAM29, MEIG1, TCN1, MMRN1, WNK4, ADAMTS9, CD80, TRPM1, PODNL1, FGF16, RHOJ, ACTR3C, TNFSF4, FITM1, LGALS9, LCP2,
ABCA4, PXT1, IFNE, CPT1C, ADCK5, DNAH8, NFRKB, BLOC1S2, ZNF18, RRP36, RABL3, FLYWCH1, HAPLN3, OTULINL, CNKSR2, SVBP, TMEM196, ABHD1, GFUS, ABCC4, MITF, CCDC152, H2BC13, RAB23, ATP8B4,
SPINK1, LOXL4, IL11, ALKBH4, TYW1B, THBS1, ST3GAL3, CIT, ABHD8, PLSCR1, NHS, KICS2, SYT7, PIAS4, LIN28B, VIRMA, MELK, RPLP2, FAM3A, CSGALNACT1, ELAPOR1, TMEM79, OTX1, RHCE, VSIG1,
ZMAT4, GRIN2A, CTCF, USP54, TNNT1, ZNF699, INPP5E, HASPIN

Decreased expression (118):
ARHGAP30 SIRT2 ASB14 CCDC63 ATXN7L2 CCDC158 FNDC5 IGFL4 C1orf210 GABRB1 FBLN5 RGL4 GPR78 FAM161B PYGM TP53INP2 CACNA2D4 ZNF324 SLC25A20 HAS2 ADIRF GCOM1 ANKRD65 RNF207 LSM11
GNMT MAP6D1 FMO3 BZW2 INSL6 CPN1 SPDYE16 HBQ1 DNAI2 SLC35D3 CDH15 ALOXE3 ZBTB12 C1QTNF12 C1orf141 DACT2 FAM171A2 INKA2 RELCH ITGA2 PSPN PAOX TUNAR HAUS2 TRIM34
CHCHD4 KTI12 POLR2J3 KANK3 OLFM3 HELZ TOX2 BOD1 HACD2 FBXW2 RHD RNF144A HTR2C ADGRB1 HEMK1 TGFB1I1 ITSN2 FNBP4 DENND5A PPP2R2B N4BP2L1 CCK IFT57 CRIPT RP2
CCZ1B SLC25A32 CDC45 CNBD1 TUB PLAT SERTAD1 DCDC1 AKR1C1 AARD CCDC33 CRISPLD2 FUT1 TBC1D9 ANGPTL4 MSS51 SPATC1 GRID1 A4GALT RPLP1 STAT5B FASTKD3 GOLGA2 CMIP DOP1B
PRPSAP1 ABRACL SPICE1 EVL UBTD1 GID8 INMT SRRM3 LIPI GALNT16 ARIH1 C2CD3 MDGA2 SCHIP1 POU3F4 ZSCAN12 ACADM UPRT
